Ralimetinib dimesylate_hTERT-HPNE
Homo sapiens, Harmonizome dataset Tahoe Therapeutics Tahoe 100M Perturbation Atlas

Ralimetinib dimesylate perturbation in hTERT-HPNE cell line (Tahoe Therapeutics)

Set type: drug perturbation
Association: gene-drug perturbation associations by differential expression of gene following drug perturbation
Measurement: gene expression by RNA-seq

Increased expression (100):
PLOD2, TIMP1, HSP90AA1, CXCL8, TMSB10, FAM13A, RPS12, NALF1, JARID2, RPS6, RBMS3, MT2A, TPT1, RPS3, DCBLD2, ABI3BP, PRRC2C, RPS17, GPHN, RPL12, CAVIN1, RPL26, RPL17-C18orf32, ZC3HAV1, TNFAIP3,
FNDC3B, RPL35A, RPL23, EIF3A, NAV2, HIF1A, COL5A2, RPS19, ZEB2, ANKRD12, RPS8, LIMS1, RPL7, RPL37A, AMPD3, RACK1, HSP90AB1, ATP2B1, ROBO2, RPS24, B2M, NPM1, HIPK2, ARHGAP21, HNRNPU,
RUNX1, RPL19, RPL13A, FTL, ETS1, TRIO, RPL18, DSCAM, MAGI2, RPL5, TGFBI, RPL9, RPLP1, MEIS1, SRRM2, RPL36, ITGA2, RPL11, RPLP2, NFKBIA, RPLP0, RPS25, LUC7L3, NAMPT, SLC38A2,
ELL2, KIAA1217, MAP3K2, TPI1, DDX5, MMP2, COL3A1, SON, FRMD6, ADGRB3, WTAP, NFKBIZ, HIVEP2, CAMTA1, MED13L, SET, NAP1L1, PLPP3, CTDSPL2, PAFAH1B1, ARHGAP32, MACF1, KLF6, RPL28, SRSF11

Decreased expression (100):
- GAPDH (glyceraldehyde-3-phosphate dehydrogenase)
- FN1 (fibronectin 1)
- HSPA5 (heat shock protein family A (Hsp70) member 5)
- MMP1 (matrix metallopeptidase 1)
- HSP90B1 (heat shock protein 90 beta family member 1)
- STC1 (stanniocalcin 1)
- P4HB (prolyl 4-hydroxylase subunit beta)
- ADAMTS6 (ADAM metallopeptidase with thrombospondin type 1 motif 6)
- AKAP12 (A-kinase anchoring protein 12)
- SERPINE1 (serpin family E member 1)
- COL1A1 (collagen type I alpha 1 chain)
- TM4SF1 (transmembrane 4 L six family member 1)
- PABPC1 (poly(A) binding protein cytoplasmic 1)
- LMAN1 (lectin, mannose binding 1)
- TIMP2 (TIMP metallopeptidase inhibitor 2)
- CALU (calumenin)
- AHNAK (AHNAK nucleoprotein)
- DST (dystonin)
- ADM (adrenomedullin)
- LOX (lysyl oxidase)
- NDRG1 (N-myc downstream regulated 1)
- COL6A3 (collagen type VI alpha 3 chain)
- SEMA5A (semaphorin 5A)
- EMP1 (epithelial membrane protein 1)
- CANX (calnexin)
- PITPNC1 (phosphatidylinositol transfer protein cytoplasmic 1)
- PDIA3 (protein disulfide isomerase family A member 3)
- FBN1 (fibrillin 1)
- CALR (calreticulin)
- VIM (vimentin)
- VCL (vinculin)
- UBC (ubiquitin C)
- RAI14 (retinoic acid induced 14)
- UACA (uveal autoantigen with coiled-coil domains and ankyrin repeats)
- NPTX1 (neuronal pentraxin 1)
- CD44 (CD44 molecule (IN blood group))
- COL1A2 (collagen type I alpha 2 chain)
- MAML3 (mastermind like transcriptional coactivator 3)
- PHLDA1 (pleckstrin homology like domain family A member 1)
- TMEM158 (transmembrane protein 158)
- MMP12 (matrix metallopeptidase 12)
- PDE8A (phosphodiesterase 8A)
- CD99 (CD99 molecule (Xg blood group))
- SPARC (secreted protein acidic and cysteine rich)
- GFPT1 (glutamine--fructose-6-phosphate transaminase 1)
- LOC112694756 (uncharaterized LOC112694756)
- HERC4 (HECT and RLD domain containing E3 ubiquitin protein ligase 4)
- ERO1A (endoplasmic reticulum oxidoreductase 1 alpha)
- EEF2 (eukaryotic translation elongation factor 2)
- CENPF (centromere protein F)
- IKBIP (IKBKB interacting protein)
- ARHGAP22 (Rho GTPase activating protein 22)
- SAMD3 (sterile alpha motif domain containing 3)
- FSTL1 (follistatin like 1)
- S100A10 (S100 calcium binding protein A10)
- SIPA1L3 (signal induced proliferation associated 1 like 3)
- WASF2 (WASP family member 2)
- MYH9 (myosin heavy chain 9)
- CDH13 (cadherin 13)
- PDE4D (phosphodiesterase 4D)
- AP3B1 (adaptor related protein complex 3 subunit beta 1)
- POLR2A (RNA polymerase II subunit A)
- PMAIP1 (phorbol-12-myristate-13-acetate-induced protein 1)
- UBR5 (ubiquitin protein ligase E3 component n-recognin 5)
- GLG1 (golgi glycoprotein 1)
- CRADD (CARD and death domain containing adaptor protein)
- APLP2 (amyloid beta precursor like protein 2)
- NUCKS1 (nuclear casein kinase and cyclin dependent kinase substrate 1)
- ABL1 (ABL proto-oncogene 1, non-receptor tyrosine kinase)
- SPOCK1 (SPARC (osteonectin), cwcv and kazal like domains proteoglycan 1)
- AAK1 (AP2 associated kinase 1)
- ZFHX3 (zinc finger homeobox 3)
- SLC16A3 (solute carrier family 16 member 3)
- PRKAR1A (protein kinase cAMP-dependent type I regulatory subunit alpha)
- HSPG2 (heparan sulfate proteoglycan 2)
- HSPA9 (heat shock protein family A (Hsp70) member 9)
- TCF12 (transcription factor 12)
- PLOD1 (procollagen-lysine,2-oxoglutarate 5-dioxygenase 1)
- COL5A1 (collagen type V alpha 1 chain)
- TNRC6B (trinucleotide repeat containing adaptor 6B)
- LIMCH1 (LIM and calponin homology domains 1)
- IARS1 (isoleucyl-tRNA synthetase 1)
- FTH1 (ferritin heavy chain 1)
- REV3L (REV3 like, DNA directed polymerase zeta catalytic subunit)
- NABP1 (nucleic acid binding protein 1)
- TPM4 (tropomyosin 4)
- HILPDA (hypoxia inducible lipid droplet associated)
- FUS (FUS DNA/RNA binding protein)
- FRMPD4 (FERM and PDZ domain containing 4)
- ZFP36L1 (ZFP36 like 1 zinc finger CCCH-type)
- MBNL1 (muscleblind like splicing regulator 1)
- ZEB1 (zinc finger E-box binding homeobox 1)
- CDPF1 (cysteine rich DPF motif domain containing 1)
- SMURF2 (SMAD specific E3 ubiquitin protein ligase 2)
- ASCC3 (activating signal cointegrator 1 complex subunit 3)
- EXT1 (exostosin glycosyltransferase 1)
- PDIA6 (protein disulfide isomerase family A member 6)
- AFF3 (ALF transcription elongation factor 3)
- KPNB1 (karyopherin subunit beta 1)
- IQGAP1 (IQ motif containing GTPase activating protein 1)
